Gene list: RNF5
Organism: Homo sapiens
Source: Harmonizome dataset CM4AI KOLF21J CRISPRi Gene Perturbation Atlas
Set type: gene perturbation
Association: gene-gene perturbation associations by differential expression of gene A following perturbation of gene B
Measurement: gene expression by RNA-seq
ring finger protein 5, E3 ubiquitin protein ligase. The protein encoded by this gene contains a RING finger, which is a motif known to be involved in protein-protein interactions. This protein is a membrane-bound ubiquitin ligase. It can regulate cell motility by targeting paxillin ubiquitination and altering the distribution and localization of paxillin in cytoplasm and cell focal adhesions. [provided by RefSeq, Jul 2008] (NCBI Entrez Gene Database, 6048)

Increased expression (248):
ADAMTSL5 ERVFRD-1 UBE2QL1 NEURL3 ACKR1 PLCL1 CYP2A13 SLC22A9 MINAR2 NT5E POSTN PLK5 CXCR6 TSGA10IP POU5F2 FMO3 PRRT4 OPTC EIF3CL ORM2 FNDC11 MMAA MYO1G JCHAIN TMC2
GPRC5A GPRC5D NUDT18 KYNU S100A5 NEUROG3 GLUD2 CRH LRRC10B BSX TRPV5 PIRT STX11 PDC ISLR2 WFDC11 HEPN1 SLC2A5 ICAM5 IQCF1 PRSS21 RNASE6 ACSL5 OR4M2 BOLA2
TEDDM1 CYLC1 LVRN OIT3 GPD1 LRRC71 TNFRSF18 MAP1LC3C FPR2 CFHR4 NAPSA SLC6A4 CHRNG ROBO4 NR1I3 TMEM236 CYP3A4 GPR132 PCDHGC5 S100G CCR4 INSRR LSP1 ACE2 PDE1B
SDR9C7 HEATR9 CSMD3 PLCH2 SULT1A4 HTR3E GZMM C19orf67 TAL1 LY6K FAM90A1 BEST3 OR10A2 PRICKLE4 PPBP MAGEA8 CD160 DGAT2L6 DPEP2 PEAR1 IL5RA SLC5A11 LHB LRCOL1 TEX13C
CRHR1 SERPINA5 CCL17 VWA3A IL40 PPP1R14D SAG CLEC4C C16orf78 RETNLB CLRN2 QNG1 ZNF624 SULT2A1 PKDREJ NIPAL4 SLC6A13 CALR3 SLCO2B1 CIMIP7 NKX6-2 GPR150 CSNK1A1L ADCY4 GBX1
SPMAP2L GJC2 CD28 LOC124903233 B4GALNT1 VWF DLX3 DLX5 OR13G1 PRSS37 PRSS33 SMIM35 C11orf96 CERKL GPR35 ZBED6 PMP2 P2RX7 TMIGD3 C9orf57 AANAT OR2T8 GALNT15 STMND1 CAPN9
LAMP5 NUTM2B EPO USP17L2 PRAP1 ASB11 IL13RA2 HSPB2 PLGLB2 CIB3 RSAD2 TP53AIP1 ZNF703 TMPRSS13 TMEM275 BMX YIPF7 SMC1B ZNF491 LSM6 HHIPL1 ZNF223 STAC3 FLYWCH2 EMSY
RITA1 LYAR PAK1IP1 DPCD S100A13 CDK2AP2 YOD1 CD36 CA2 FOXO6 TRPA1 MAPK15 SGK2 LRRC55 SEMA4F CNGB3 SNRPA GNMT CYP2J2 RNF167 CFAP126 PAM RCOR1 CBX7 KLKB1
TRIM16 PNPLA6 BICDL2 LRRK2 ULK3 TEAD1 PKMYT1 EFEMP2 LIMS2 NICOL1 GPR153 POR RNF24 POLR3A DCAF12L2 GRM4 MYOM3 PENK BCAS4 TSC2 ZDHHC14 KCTD20 ZNF365 AKTIP FLOT1
GPX4 ATP2A3 ASPN SYT7 GOLM1 TRABD2A H2AC13 POMT1 SPTLC3 COASY DMTF1 INSR C19orf12 GPRC5C GPBP1L1 MATN3 SKP2 GRM7 KSR1 TFDP2 ABCA5 IRX3 SFN

Decreased expression (123):
- UPK2 (uroplakin 2)
- RPH3A (rabphilin 3A)
- MOB3C (MOB kinase activator 3C)
- PANX2 (pannexin 2)
- MAP10 (microtubule associated protein 10)
- PATL2 (PAT1 homolog 2)
- PCDH12 (protocadherin 12)
- CRYBB1 (crystallin beta B1)
- TMOD1 (tropomodulin 1)
- USP10 (ubiquitin specific peptidase 10)
- SULT1A3 (sulfotransferase family 1A member 3)
- CXCL14 (C-X-C motif chemokine ligand 14)
- PRR22 (proline rich 22)
- SLC22A25 (solute carrier family 22 member 25)
- AMIGO1 (adhesion molecule with Ig like domain 1)
- HLA-DPA1 (major histocompatibility complex, class II, DP alpha 1)
- DIO1 (iodothyronine deiodinase 1)
- HRH1 (histamine receptor H1)
- ALOX12 (arachidonate 12-lipoxygenase, 12S type)
- UPK3B (uroplakin 3B)
- ENPP6 (ectonucleotide pyrophosphatase/phosphodiesterase 6)
- PDE6A (phosphodiesterase 6A)
- NOTO (notochord homeobox)
- HCST (hematopoietic cell signal transducer)
- KCNJ2 (potassium inwardly rectifying channel subfamily J member 2)
- ARHGEF33 (Rho guanine nucleotide exchange factor 33)
- F2RL2 (coagulation factor II thrombin receptor like 2)
- FAM209B (family with sequence similarity 209 member B)
- MIOX (myo-inositol oxygenase)
- SPRR2F (small proline rich protein 2F)
- DAPL1 (death associated protein like 1)
- UBXN10 (UBX domain protein 10)
- CCDC198 (coiled-coil domain containing 198)
- MYLK2 (myosin light chain kinase 2)
- HJV (hemojuvelin BMP co-receptor)
- WNT4 (Wnt family member 4)
- CHMP4C (charged multivesicular body protein 4C)
- CPLANE2 (ciliogenesis and planar polarity effector complex subunit 2)
- GNRH1 (gonadotropin releasing hormone 1)
- EPHA5 (EPH receptor A5)
- PCP4L1 (Purkinje cell protein 4 like 1)
- MYOT (myotilin)
- ENTPD3 (ectonucleoside triphosphate diphosphohydrolase 3)
- GAB3 (GRB2 associated binding protein 3)
- OSCP1 (organic solute carrier partner 1)
- WDR5B (WD repeat domain 5B)
- RNF5 (ring finger protein 5)
- NRIP1 (nuclear receptor interacting protein 1)
- ARL16 (ARF like GTPase 16)
- ASS1 (argininosuccinate synthase 1)
- RPS25 (ribosomal protein S25)
- TMEM154 (transmembrane protein 154)
- CATSPER4 (cation channel sperm associated 4)
- CYP27C1 (cytochrome P450 family 27 subfamily C member 1)
- PCBP2 (poly(rC) binding protein 2)
- TESC (tescalcin)
- GGT1 (gamma-glutamyltransferase 1)
- H2AC21 (H2A clustered histone 21)
- CDK5 (cyclin dependent kinase 5)
- INAFM1 (InaF motif containing 1)
- HSPH1 (heat shock protein family H (Hsp110) member 1)
- SLC67A2 (solute carrier family 67 member 2)
- DEDD2 (death effector domain containing 2)
- GYG2 (glycogenin 2)
- DNAJB6 (DnaJ heat shock protein family (Hsp40) member B6)
- MLLT6 (MLLT6, PHD finger containing)
- FAM171A2 (family with sequence similarity 171 member A2)
- ZNG1E (Zn regulated GTPase metalloprotein activator 1E)
- PRPF4 (pre-mRNA splicing tri-snRNP complex factor PRPF4)
- IGFBP5 (insulin like growth factor binding protein 5)
- RASGRF1 (Ras protein specific guanine nucleotide releasing factor 1)
- GABRA2 (gamma-aminobutyric acid type A receptor subunit alpha2)
- SPDYE16 (speedy/RINGO cell cycle regulator family member E16)
- SNAPIN (SNAP associated protein)
- KIN (Kin17 DNA and RNA binding protein)
- KGD4 (alpha-ketoglutarate dehydrogenase subunit 4)
- PDP2 (pyruvate dehydrogenase phosphatase catalytic subunit 2)
- STRAP (serine/threonine kinase receptor associated protein)
- GNG3 (G protein subunit gamma 3)
- XYLT2 (xylosyltransferase 2)
- ASB16 (ankyrin repeat and SOCS box containing 16)
- ZNF25 (zinc finger protein 25)
- ZNF221 (zinc finger protein 221)
- GPER1 (G protein-coupled estrogen receptor 1)
- CHRNA9 (cholinergic receptor nicotinic alpha 9 subunit)
- GJA1 (gap junction protein alpha 1)
- MAVS (mitochondrial antiviral signaling protein)
- PHAX (phosphorylated adaptor for RNA export)
- TMEM67 (transmembrane protein 67)
- RFESD (Rieske Fe-S domain containing)
- ZNF532 (zinc finger protein 532)
- MLIP (muscular LMNA interacting protein)
- ADPRHL1 (ADP-ribosylhydrolase like 1)
- KCNJ3 (potassium inwardly rectifying channel subfamily J member 3)
- CCDC122 (coiled-coil domain containing 122)
- BATF3 (basic leucine zipper ATF-like transcription factor 3)
- EMX1 (empty spiracles homeobox 1)
- LRRC4B (leucine rich repeat containing 4B)
- DHX33 (DEAH-box helicase 33)
- GYS1 (glycogen synthase 1)
- BICRAL (BICRA like chromatin remodeling complex associated protein)
- LIN54 (lin-54 DREAM MuvB core complex component)
- GXYLT1 (glucoside xylosyltransferase 1)
- MOSPD1 (motile sperm domain containing 1)
- PPP4R2 (protein phosphatase 4 regulatory subunit 2)
- MTERF2 (mitochondrial transcription termination factor 2)
- MTO1 (mitochondrial tRNA translation optimization 1)
- STRBP (spermatid perinuclear RNA binding protein)
- FANCA (FA complementation group A)
- RASL11B (RAS like family 11 member B)
- DYNC1H1 (dynein cytoplasmic 1 heavy chain 1)
- RAB27A (RAB27A, member RAS oncogene family)
- NKAP (NFKB activating protein)
- ATG3 (autophagy related 3)
- UPF1 (UPF1 RNA helicase and ATPase)
- MYRIP (myosin VIIA and Rab interacting protein)
- CBLN1 (cerebellin 1 precursor)
- GLMP (glycosylated lysosomal membrane protein)
- STK35 (serine/threonine kinase 35)
- PPP2R3B (protein phosphatase 2 regulatory subunit B''beta)
- KLRD1 (killer cell lectin like receptor D1)
- PCNX4 (pecanex 4)
- ARF5 (ARF GTPase 5)
